Increased/decreased resistance to virus in Vero-E6|VERO C1008, Virus: SARS-CoV-2 (isolate USA-WA1/2020) 0.1 MOI
Chlorocebus sabaeus, BioGRID ORCS

The viral screen identified genes that confer resistance (pro-viral) or sensitization (anti-viral) when targeted by sgRNAs, with a minimum FDR of 0.03 for non-targeting controls. These are indicated by a positive Z-score for enrichment (pro-viral genes knocked out) or depletion (anti-viral genes knocked out), respectively.

Cells: Vero-E6|VERO C1008 (African green monkey kidney cell line)
Setup: Virus Exposure, 7 Days, Virus: SARS-CoV-2 (isolate USA-WA1/2020) 0.1 MOI
Phenotype: response to virus
Library: African green monkey CRISPRn  (CP0070) (CRISPRn, knockout, Cas9-v2)
Format: Pool, positive and negative selection
Genes scored: 21672
Analysis: Delta Z scores
Hit criterion: Score.1 (Z-score) > 2.17 OR Score.1 (Z-score) < -2.17
Study: Wei J (2020), PMID 33147444

Hits (395):
ACE2, SMARCA4, DYRK1A, KDM6A, DPF2, JMJD6, UBXN7, RAD54L2, ARID1A, HMGB1, TRAF3, LOC103226512, SERTAD4, PHIP, SMAD4, SH3YL1, LDB1, CTSL, CREBBP, SMARCE1, SMAD3, 103244676, OSBPL8, SPTY2D1, RYBP,
PDAP1, TMX3, PCBD1, TAF5L, ZNF628, NAA40, ELOA, LOC103241468, SRRD, KMT2D, PKMYT1, OTUD6B, FASTKD1, PI4KB, SIK1, LOC103230378, GPRC5D, ABCC11, OR9A2, ADAM30, DHX29, SMARCB1, ASXL1, LOC103231764, GABRR3,
SCML2, STK11, SIAH1, LOC103218947, GPSM1, TP53, HAT1, LOC103242581, SMARCC1, NIPA2, DCK, FOXP1, TBC1D32, RAB26, ACVR1B, SELL, TRIM28, SBK2, LOC103247071, LOC103242435, NCAPH2, SON, BOD1L1, PSMG3, ANKRD17,
FDPS, CTU1, LOC103225840, ATMIN, HSPA4, NAA25, SMARCAL1, SKIC2, ERCC2, GMPS, VARS2, GEMIN4, LSM11, RNF20, NSD1, NOL10, PFN1, SGO1, GTF3C4, LOC103246577, LUC7L3, CDS2, BAZ1B, NUP133, LOC103221940,
KLHDC3, CCNH, CHD7, HEMK2, RAD1, DIS3L2, XPO5, UROD, LOC103216195, YRDC, DNAJC11, MRPL15, YARS2, DUSP1, ACIN1, TPI1, TANGO6, DDX5, GGPS1, PDE12, MRPL37, DSE, LOC103225611, PELP1, USP38,
RPE, ELMO2, VTA1, SMPD2, CPSF3, MANF, RPS28, DPAGT1, CIAO2B, METTL3, HNRNPM, NRDE2, SUPV3L1, URM1, 103243836, LOC103230363, 103227297, 103240078, DAZAP2, PRPF39, OTUB1, WDR3, CNOT6L, LOC103248206, CFAP20,
SNRPB, CCNE1, MRPL45, ASNS, ELOB, HNRNPA2B1, GPN2, SNUPN, EPC2, ZNF598, CEP120, YJU2, LOC103247571, NOL6, HSD17B10, KDM8, GABPA, PNKP, SKIC8, DDX17, TSEN15, DPM1, SEM1, SMG6, MRPL24,
DHX33, TASOR, NSMCE4A, MYO1B, CENPP, ADSL, CAD, LOC103229653, CNTN4, RUNX1, ELP5, NARS2, SBDS, MRPL17, TAF10, NKRF, TKT, MBTPS2, SENP1, TRIM8, CTDSPL2, NDUFB6, C12H9orf78, UBE2D3, LOC103236228,
TSR3, RESF1, MMS19, DDX20, LY96, LOC103233504, RTF2, WRAP53, PUS3, CLTC, CDK2, DENR, FARS2, LEO1, INTS15, LOC103219987, PSMG4, ELP1, AAGAB, SPRING1, PAICS, NCAPG2, IPO5, NELFE, SEC22B,
EMC1, FBXO22, RNASEH2B, EIF2B1, ANLN, TRNAU1AP, CMPK1, USP9X, MRPL38, HNRNPU, SNRNP40, IPO13, TBL3, CAPZB, ANAPC10, LOC103243813, CNOT1, ELP2, GTF2H4, CTCF, MCM4, THUMPD1, LOC103224264, TFDP1, WDR48,
LOC103238540, NFRKB, RCOR1, E2F3, SF3B4, UBA3, PFDN1, MRPL16, ELAVL1, NXT1, MRPL3, STN1, VPS25, DHX30, VPS13D, TARDBP, OTUD5, POLD3, TRIM33, RANBP3, LOC103233166, SRP14, DDX28, METTL16, CCNL1,
H1-4, NMT1, TSFM, METTL14, ORC5, PGGT1B, UPF2, TPT1, PTPN11, DIDO1, EMC3, ORC4, CTU2, PRPF31, PPIE, MRPS16, ARL2, MRPS25, CKS1B, CFAP298, PRDX1, DDX6, PYROXD1, LOC103247084, SUMO2,
LOC103219298, DARS2, PMVK, MED25, PPIL1, LOC103235920, CMTR1, PFDN5, GTF2H3, OIP5, DSCC1, AASDHPPT, COASY, RANBP1, MRE11, MRPL13, SMG9, CPSF1, INTS14, WDR82, TOPORS, MVD, DNAAF10, LOC103227169, DYNLL1,
LOC103224304, WDR55, MRPL57, USP34, FNTB, CPSF4, TXN, ASF1A, DERPC, MATR3, NUDT21, ACTR6, SYT7, SETDB1, INTS10, OSGEP, SLC25A26, GEMIN2, PIGO, EARS2, TSLIG1, GLMN, VRK1, ATRX, HARS2,
CDIPT, ELL, ASB7, FDXR, VEZT, DOLK, TWNK, TEDC1, AP2M1, PPP1R8, GEMIN8, PPA1, RTCB, CNBP, DTYMK, MVK, ZBTB14, TUFM, SRSF7, POLR1E, DDX42, POP5, PIAS1, PSME3, EIF2AK4,
GTF2H2, PIAS2, KAT14, MED16, KDM1A, TAF13, SMG5, ADAT2, SMARCA5, XRCC3, ZMYM2, ZNF250, EMSY, TIMM10, NDOR1, NONO, BPTF, TRIP12, CABIN1, HIRA
